Organism: Homo sapiens
Source: Harmonizome dataset CMAP Signatures of Differentially Expressed Genes for Small Molecules
Set type: small molecule perturbation
Association: gene-small molecule associations by differential expression of gene following small molecule perturbation
Measurement: gene expression by microarray

Increased expression (98):
- ABCA1 (ATP binding cassette subfamily A member 1)
- ADD3 (adducin 3)
- AQP9 (aquaporin 9)
- ARHGAP12 (Rho GTPase activating protein 12)
- ARHGEF3 (Rho guanine nucleotide exchange factor 3)
- ARVCF (ARVCF delta catenin family member)
- BCL3 (BCL3 transcription coactivator)
- BCL6 (BCL6 transcription repressor)
- CCL2 (C-C motif chemokine ligand 2)
- CCL20 (C-C motif chemokine ligand 20)
- CCR1 (C-C motif chemokine receptor 1)
- CCSER2 (coiled-coil serine rich protein 2)
- CD1D (CD1d molecule)
- CD300A (CD300a molecule)
- CD300C (CD300c molecule)
- CD38 (CD38 molecule)
- CDHR2 (cadherin related family member 2)
- CDKN1A (cyclin dependent kinase inhibitor 1A)
- CDS2 (CDP-diacylglycerol synthase 2)
- CEBPB (CCAAT enhancer binding protein beta)
- CHI3L1 (chitinase 3 like 1)
- COL7A1 (collagen type VII alpha 1 chain)
- CREM (cAMP responsive element modulator)
- DHRS3 (dehydrogenase/reductase 3)
- DNAJB12 (DnaJ heat shock protein family (Hsp40) member B12)
- ENDOD1 (endonuclease domain containing 1)
- EPAS1 (endothelial PAS domain protein 1)
- EXPH5 (exophilin 5)
- FGR (FGR proto-oncogene, Src family tyrosine kinase)
- FLOT1 (flotillin 1)
- G0S2 (G0/G1 switch 2)
- GABARAPL1 (GABA type A receptor associated protein like 1)
- GAS7 (growth arrest specific 7)
- GCLM (glutamate-cysteine ligase modifier subunit)
- GCNT4 (glucosaminyl (N-acetyl) transferase 4)
- HAB1
- HBEGF (heparin binding EGF like growth factor)
- HMOX1 (heme oxygenase 1)
- HOXA1 (homeobox A1)
- HOXA5 (homeobox A5)
- HPD (4-hydroxyphenylpyruvate dioxygenase)
- HPSE (heparanase)
- ID1 (inhibitor of DNA binding 1)
- IER3 (immediate early response 3)
- IL10RA (interleukin 10 receptor subunit alpha)
- INAVA (innate immunity activator)
- ITGA5 (integrin subunit alpha 5)
- KANK1 (KN motif and ankyrin repeat domains 1)
- LILRB1 (leukocyte immunoglobulin like receptor B1)
- LIMD2 (LIM domain containing 2)
- MAFB (MAF bZIP transcription factor B)
- MAFF (MAF bZIP transcription factor F)
- ME1 (malic enzyme 1)
- MMP25 (matrix metallopeptidase 25)
- MYBPH (myosin binding protein H)
- NCF1C (neutrophil cytosolic factor 1C (pseudogene))
- NF2 (NF2, moesin-ezrin-radixin like (MERLIN) tumor suppressor)
- NOL3 (nucleolar protein 3)
- NQO1 (NAD(P)H quinone dehydrogenase 1)
- NR4A1 (nuclear receptor subfamily 4 group A member 1)
- PALLD (palladin, cytoskeletal associated protein)
- PDLIM5 (PDZ and LIM domain 5)
- PHLDA1 (pleckstrin homology like domain family A member 1)
- PIK3CG (phosphatidylinositol-4,5-bisphosphate 3-kinase catalytic subunit gamma)
- PLSCR1 (phospholipid scramblase 1)
- POPDC2 (popeye domain cAMP effector 2)
- PPP1R16B (protein phosphatase 1 regulatory subunit 16B)
- PRDM1 (PR/SET domain 1)
- PRY (PTPN13 like Y-linked)
- PTGES (prostaglandin E synthase)
- RETREG1 (reticulophagy regulator 1)
- RGS1 (regulator of G protein signaling 1)
- RHOBTB3 (Rho related BTB domain containing 3)
- RIT1 (Ras like without CAAX 1)
- SAT1 (spermidine/spermine N1-acetyltransferase 1)
- SDHB (succinate dehydrogenase complex iron sulfur subunit B)
- SEL1L3 (SEL1L family member 3)
- SERPINB1 (serpin family B member 1)
- SGSH (N-sulfoglucosamine sulfohydrolase)
- SLA (Src like adaptor)
- SLC2A5 (solute carrier family 2 member 5)
- SLC35F6 (solute carrier family 35 member F6)
- SLC48A1 (solute carrier family 48 member 1)
- SMAD3 (SMAD family member 3)
- SMOX (spermine oxidase)
- STX11 (syntaxin 11)
- STX1A (syntaxin 1A)
- TBL2 (transducin beta like 2)
- TCEA2 (transcription elongation factor A2)
- TGM2 (transglutaminase 2)
- TMT1A (thiol methyltransferase 1A)
- TNFAIP2 (TNF alpha induced protein 2)
- TREM1 (triggering receptor expressed on myeloid cells 1)
- TRIM23 (tripartite motif containing 23)
- TSC22D4 (TSC22 domain family member 4)
- UPB1 (beta-ureidopropionase 1)
- ZNF185 (zinc finger protein 185 with LIM domain)
- ZNF93 (zinc finger protein 93)

Decreased expression (100):
- TRPV2 (transient receptor potential cation channel subfamily V member 2)
- ALDH18A1 (aldehyde dehydrogenase 18 family member A1)
- PPP6R1 (protein phosphatase 6 regulatory subunit 1)
- TUT1 (terminal uridylyl transferase 1, U6 snRNA-specific)
- TRIM66 (tripartite motif containing 66)
- SIAH2 (siah E3 ubiquitin protein ligase 2)
- RFTN1 (raftlin, lipid raft linker 1)
- REXO4 (RNA exonuclease 4)
- AMT (aminomethyltransferase)
- CCS (copper chaperone for superoxide dismutase)
- GPD1L (glycerol-3-phosphate dehydrogenase 1 like)
- LAX1 (lymphocyte transmembrane adaptor 1)
- RRP1 (ribosomal RNA processing 1)
- TWNK (twinkle mtDNA helicase)
- CX3CR1 (C-X3-C motif chemokine receptor 1)
- KCNA3 (potassium voltage-gated channel subfamily A member 3)
- MAN1C1 (mannosidase alpha class 1C member 1)
- MMACHC (metabolism of cobalamin associated C)
- HOPX (HOP homeobox)
- UNG (uracil DNA glycosylase)
- PIN1 (peptidylprolyl cis/trans isomerase, NIMA-interacting 1)
- ALKBH4 (alkB homolog 4, lysine demethylase)
- PDPR (pyruvate dehydrogenase phosphatase regulatory subunit)
- FUT8 (fucosyltransferase 8)
- AEN (apoptosis enhancing nuclease)
- BCL11A (BCL11 transcription factor A)
- ADA2 (adenosine deaminase 2)
- LRFN4 (leucine rich repeat and fibronectin type III domain containing 4)
- SLC16A10 (solute carrier family 16 member 10)
- TERT (telomerase reverse transcriptase)
- RARS1 (arginyl-tRNA synthetase 1)
- MRM1 (mitochondrial rRNA methyltransferase 1)
- PITPNM1 (phosphatidylinositol transfer protein membrane associated 1)
- NIPAL2 (NIPA like domain containing 2)
- TOMM34 (translocase of outer mitochondrial membrane 34)
- LAMP5 (lysosome associated membrane protein 5)
- XAF1 (XIAP associated factor 1)
- GSTZ1 (glutathione S-transferase zeta 1)
- SLC5A6 (solute carrier family 5 member 6)
- EEF1AKMT3 (EEF1A lysine methyltransferase 3)
- CA2 (carbonic anhydrase 2)
- MRTO4 (MRT4 homolog, ribosome maturation factor)
- SLC7A5 (solute carrier family 7 member 5)
- MYBBP1A (MYB binding protein 1a)
- RABL3 (RAB, member of RAS oncogene family like 3)
- PLPPR3 (phospholipid phosphatase related 3)
- SNAPC4 (small nuclear RNA activating complex polypeptide 4)
- NCS1 (neuronal calcium sensor 1)
- JMJD4 (jumonji domain containing 4)
- DDN (dendrin)
- POP1 (POP1 ribonuclease P/MRP subunit)
- LRRK1 (leucine rich repeat kinase 1)
- PTGES2 (prostaglandin E synthase 2)
- SEMA3G (semaphorin 3G)
- DHX35 (DEAH-box helicase 35)
- SOX12 (SRY-box transcription factor 12)
- FEM1C (fem-1 homolog C)
- SLC17A9 (solute carrier family 17 member 9)
- WASF3 (WASP family member 3)
- PWP2 (PWP2 small subunit processome component)
- RAB3IL1 (RAB3A interacting protein like 1)
- FAM163A (family with sequence similarity 163 member A)
- TGFBRAP1 (transforming growth factor beta receptor associated protein 1)
- ISOC2 (isochorismatase domain containing 2)
- TMEM158 (transmembrane protein 158)
- SMYD5 (SMYD family member 5)
- DEPTOR (DEP domain containing MTOR interacting protein)
- VNN2 (vanin 2)
- ANXA3 (annexin A3)
- PLCB4 (phospholipase C beta 4)
- TIMM50 (translocase of inner mitochondrial membrane 50)
- PRR4 (proline rich 4)
- KLF11 (KLF transcription factor 11)
- CA5BP1 (carbonic anhydrase 5B pseudogene 1)
- CHAC1 (ChaC glutathione specific gamma-glutamylcyclotransferase 1)
- CLEC5A (C-type lectin domain containing 5A)
- CDR2L (cerebellar degeneration related protein 2 like)
- DCTPP1 (dCTP pyrophosphatase 1)
- ZNF747 (zinc finger protein 747)
- PUS7 (pseudouridine synthase 7)
- TDRD7 (tudor domain containing 7)
- SH2D4A (SH2 domain containing 4A)
- SLC39A4 (solute carrier family 39 member 4)
- SLC25A22 (solute carrier family 25 member 22)
- ADGRA3 (adhesion G protein-coupled receptor A3)
- BAHCC1 (BAH domain and coiled-coil containing 1)
- TTLL12 (tubulin tyrosine ligase like 12)
- POLM (DNA polymerase mu)
- TLR2 (toll like receptor 2)
- FAM86B1 (family with sequence similarity 86 member B1 (gene/pseudogene))
- MTA2 (metastasis associated 1 family member 2)
- CCDC86 (coiled-coil domain containing 86)
- INPP5A (inositol polyphosphate-5-phosphatase A)
- SLC35F2 (solute carrier family 35 member F2)
- SLC39A14 (solute carrier family 39 member 14)
- RRP9 (ribosomal RNA processing 9, U3 small nucleolar RNA binding protein)
- PYCR3 (pyrroline-5-carboxylate reductase 3)
- TET3 (tet methylcytosine dioxygenase 3)
- CPNE7 (copine 7)
- RNH1 (ribonuclease/angiogenin inhibitor 1)

Set: isotretinoin-2407
